Organism: Homo sapiens
Source: Harmonizome dataset LINCS L1000 CMAP CRISPR Knockout Consensus Signatures
Set type: gene perturbation
Association: gene-gene associations by differential expression of gene A following perturbation of gene B
Measurement: gene expression by L1000 assay

Increased expression (249):
HERPUD1, NFATC3, TGM2, BMP4, MEIS2, ABCC3, LTF, KDM5D, ACTN1, PLK2, DYNLL1, A2M, NELL1, TPSAB1, CREB3L2, ENC1, CPM, FLNA, COL6A2, DUSP5, PLVAP, DKK1, TIMP3, MMP2, RTN2,
S100P, DMBT1, PKD1P1, GOLM1, CHKA, NAV2, SPEN, SORBS2, CHAC1, CCNL2, SRC, HLA-DQA1, H1-0, MAN2A1, CCND2, MICAL1, TGFBI, PDE4A, ID3, NPIPA1, SRRM2, CNN3, LYST, MET, NEAT1,
SLC75A1, TPP1, RAPSN, CTSH, LEF1, TBX3, PLIN2, SH3BGRL, FOXF1, CEACAM1, PTCH1, PPFIA1, PGGHG, CDA, FHOD3, COL4A2, TTN, ABL1, TGFB1I1, RERE, G0S2, CNTN1, RHOBTB3, ASAP1, TARS1,
BCAR3, SETBP1, SLC7A5, COL9A2, TACSTD2, ARID1A, CLTC, ZEB1, CHD9, AMPD3, NR4A2, MLPH, RBM34, IRS2, SIRT3, APOD, PLA1A, SLC2A3, PLPP3, IGFBP4, SPRED2, HERC2, EXOSC4, KANK2, JCHAIN,
TLK2, HSPB8, KCTD5, FBLN1, IGF2BP3, SULT1C2, BEX1, SMARCC2, MMP7, PGC, SNX7, NBL1, SECISBP2L, GYS1, FN1, CHKB, MSX1, SEC14L1, EIF1AY, RHOB, BRD4, RCAN2, SPINK1, TGFB1, ARNT2,
CUEDC1, PLEC, NR2F1, CCL4, RNF167, DDAH1, GOLGB1, ACTC1, RXRA, CDK5RAP3, EIF4G3, PDLIM7, NBPF10, UBR4, DEFA4, MED13, ZBTB20, VWA1, SRSF11, WSB1, LIMA1, SLTM, FCER2, CDC20, ACTA1,
EXOC7, SKIC2, GALNT1, AP3D1, LIF, PLXNA1, ALDH1A2, CFD, EIF2AK2, ADGRF5, WDR7, POLR2A, FAM120A, MPRIP, DVL1, DGKD, TRIO, LTBR, PPP1R10, WASHC4, FNDC3A, RBPJ, TNPO3, STAM, MGLL,
GSDME, PIGG, HP, RRM2, LTBP1, MAP1B, PAFAH1B1, GNA11, SETD5, ITGA3, RTL8C, QSOX1, ENTPD1, PER3, PDGFC, DNAJA3, SETDB1, USP47, MGRN1, CD209, NXF1, FAM50A, NR4A1, PRRC2C, SLC19A2,
CHD7, TBL1X, ZZEF1, INPPL1, SACS, TNNI2, APOLD1, FUBP1, DDR2, RGS5, NEK9, MINK1, SCD, HAS2, NFIC, VEGFA, MARF1, ADD1, TSC22D4, FBXL6, FOSB, PPARG, SMAD7, DES, ACSL3,
SMTN, CTSG, MID1IP1, ABHD2, PLCXD1, GALC, ABCC10, ATP2A2, RNF38, DNAJB6, ARFGEF2, PRG2, TNIK, CKM, AHCYL1, PTP4A1, ARHGEF12, IGHMBP2, NSD2, NEDD4L, LRPPRC, ARHGDIB, CDC14B, SLCO2B1

Decreased expression (250):
SSBP2, XPO7, S100A9, IGFBP2, S100A8, MAP7, TIMM22, CSTA, TFF1, F2RL1, NPY1R, GAS1, SORL1, BAMBI, WT1, DAXX, SPON1, GCH1, PDGFRL, CLU, SLC1A1, ESR1, SELENOP, SELL, DNAJC12,
SDC2, PI3, IL15, TNFAIP6, ISG20, SEL1L3, NEBL, UCHL1, ASS1, KRT15, HOXC6, MLF1, FLT3, NRN1, EPCAM, MAL, SAT1, PRKAR2B, EMP2, HAT1, IMPA2, PSMB9, POLR2I, MYB, EMX2,
DOK5, CYB5A, CEACAM5, KLK7, NLGN4X, KRT13, PBK, ADA, PPA1, TM4SF1, FABP5, SCGB2A2, LYZ, IRX5, VSNL1, STEAP1, SPRR1B, GLDC, RPP40, DSP, PRR5L, CARMIL1, MNAT1, PHLDA2, CXCL12,
TAP1, UGT2B28, TEX10, TRPS1, NTS, LEFTY1, TPD52L1, GCA, S100A10, AKR1B10, SLC27A2, THBS2, PLS3, MMP9, AKR1C3, CLIC2, PLK1, SCGB2A1, VNN1, DEFB1, CALB1, DDIT4, ME1, ANXA2P2, IKZF1,
TCIM, COL10A1, CXCL14, SLC15A2, SIRT5, PUF60, CXCL5, KLK10, ADGRE1, SPRR1A, LRRC15, CDKN1B, TFPI, FZD3, DCK, S100A7, AK4, PTHLH, FOXG1, ADIRF, UST, CYFIP2, ELOVL2, CXCL10, ASH2L,
DDX11, ESRP1, PLPBP, SERPINA5, LMCD1, ITGA4, VCAM1, C1QBP, RAPGEF5, HSBP1, SLC35A5, PCK1, NQO1, LGALS4, FMO1, MBOAT2, SIVA1, FCGBP, MCUB, PSMA6, LGALS13, ZNF415, PLEKHF2, TUSC3, BBOX1,
PNMA8A, CLIC5, NHP2, STON1, KLK8, AHNAK2, KRT6B, COX6B1, FGFR4, SEC61G, NPTX2, SLC39A8, MRPL39, CXADR, VLDLR, FXYD3, SRPX2, MGMT, CXCL11, SPRR3, SKIC8, RNPS1, SOSTDC1, RAP1B, CLTB,
ATP6V1B2, IER3IP1, FBL, TMEM160, TRIM2, PDHB, CHST7, LYRM4, NDUFA7, LINC00623, BCL11A, PTTG1, UBE2L6, SPINT2, LIN37, TXNIP, MFAP3L, ANKRD6, VIM, TSPYL1, IKBKE, CYB5R2, TNNT1, RIPOR2, TSPAN13,
KCNE4, EAF2, TRIM36, ALDH1A1, SPP1, PLSCR4, PSMA3, SERPINB9, CEACAM7, COPE, AKAP7, AUTS2, BID, MAGEA3, KLF4, URI1, CSPG5, CAPNS1, SERPINI1, SDC1, ADM, BMP7, CYB5R4, ETS2, RAB40B,
CEP15, TRIM16, AREG, MME, GPX2, E2F5, CFH, YPEL5, BHLHE41, CLDN7, ID4, RHCG, CTNNB1, CFAP20, ELP5, EYA2, TMPRSS4, FKBP5, COX5B, NSG1, GPA33, MBD5, MRPS16, ARL3, GRAMD1C

Gene set: GPM6B
glycoprotein M6B. This gene encodes a membrane glycoprotein that belongs to the proteolipid protein family. Proteolipid protein family members are expressed in most brain regions and are thought to be involved in cellular housekeeping functions, such as membrane trafficking and cell-to-cell communication. [provided by RefSeq, Apr 2009] (NCBI Entrez Gene Database, 2824)
Link: https://ncbi.nlm.nih.gov/gene/2824
